Organism: Homo sapiens
Source: MSigDB 2026.2.Hs, computational perturbation signatures

Members (40):
AKR1C1 ANOS1 BMP1 C1R C1S C3 CACNG4 CAVIN2 CDR2L CEACAM19 CEBPD CFB CLU CNOT12 COL1A1 CPZ EGFR EHD2 FANK1 FILIP1L FOSL2 IER5L IL1R1 LRRC75B MATN2
NPR3 NXNL2 P2RY6 PLXDC2 PPIC ROS1 RRAD SERPINH1 SLC16A2 SYT15 SYT15B TEAD3 TMEM200B VASN ZSCAN31

Gene list: GENES_CORRELATED_WITH_PTPN11_DEPENDENCY
Genes correlated with the sensitivity to CRISPR knockdown of gene PTPN11. The procedure to generate this gene set is as follows: we began by generating a CRISPR sensitivity vector using the negative relative cell viability readouts from the DepMap CRISPR screen (release 25Q3, Broad Institute) for gene PTPN11. We aligned this dependency data with DepMap global mRNA expression data (CCLE mRNA, release 25Q3), retaining only the 1,106 cell lines present in both datasets. The overlapping samples were randomly partitioned into a Training Set (66%) and a Test Set (34%). Using an information-theoretic association metric, we quantified the association between the CRISPR dependency target and the mRNA expression of every gene in the training set. This process ranked genes based on how closely their expression aligned with the specific gene PTPN11 CRISPR dependency. Subsequently, we performed a gene set optimization procedure. Using varying numbers of the top-ranked genes we constructed candidate gene signatures. We then computed the association of their ssGSEA-derived enrichment scores against the CRISPR target, and identified the gene set size that maximized the association score in the training data. This procedure defined the final genetic perturbation-based gene set for gene PTPN11. Finally, we validated the gene set against the target in the test set to ensure it exceeded a minimum association threshold (0.20).
